Organism: Homo sapiens
Source: Harmonizome dataset Tahoe Therapeutics Tahoe 100M Perturbation Atlas
Set type: drug perturbation
Association: gene-drug perturbation associations by differential expression of gene following drug perturbation
Measurement: gene expression by RNA-seq

Increased expression (100):
GAPDH CDC73 NAMPT MDM2 KMT2E NUP58 EGLN1 CD109 PTPN12 ESYT2 RNF145 RBM33 HELZ EPS8 LEF1 FNDC3B ZNF292 UBE2H HIF1A PKM CCNL1 COG5 ICAM1 MKLN1 SPRED1
ERO1A BHLHE40 CPEB2 UBE2D3 DSCAM PAN3 MRTFA FOXJ3 FBXO7 COPA NEDD4L WDR43 KMT2C TNPO3 ACSL3 UHMK1 RBPJ TNNC1 PI15 RTN4 CNOT4 FYN NBAS NEK7 PUM2
FN1 NFKBIZ PABPC1 LOC112694756 PGK1 TENT4A TBL1XR1 EEF2 KDM6A ATP13A3 EEF1G STOM USP3 HOOK2 CUL3 APP ARRDC3 PUM1 CDK19 CTNNA1 SRPK2 PPFIBP1 PLA2G4A NFAT5 GPRC5A
ARIH1 FOSL1 DHX15 NT5C3A FTH1 SETD5 FHIP1A MKRN1 VGLL4 CD59 DDX3Y RICTOR ARL8B WAC MTPN RNF19A DENND5A MAP3K2 RAB1A XPO1 FXR1 MED13L RAP1B UBR5 CSDE1

Decreased expression (100):
- IMMP2L (inner mitochondrial membrane peptidase subunit 2)
- NLGN1 (neuroligin 1)
- IGFBP5 (insulin like growth factor binding protein 5)
- MAGI2 (membrane associated guanylate kinase, WW and PDZ domain containing 2)
- GPC6 (glypican 6)
- MDGA2 (MAM domain containing glycosylphosphatidylinositol anchor 2)
- VGF (VGF nerve growth factor inducible)
- VIM (vimentin)
- HSP90B1 (heat shock protein 90 beta family member 1)
- ASPH (aspartate beta-hydroxylase)
- AKAP12 (A-kinase anchoring protein 12)
- MACROD2 (mono-ADP ribosylhydrolase 2)
- FMN1 (formin 1)
- NAV3 (neuron navigator 3)
- FRMD4A (FERM domain containing 4A)
- HSPA5 (heat shock protein family A (Hsp70) member 5)
- IFI16 (interferon gamma inducible protein 16)
- EHBP1 (EH domain binding protein 1)
- PITPNC1 (phosphatidylinositol transfer protein cytoplasmic 1)
- HIVEP3 (HIVEP zinc finger 3)
- SERPINE2 (serpin family E member 2)
- SCD (stearoyl-CoA desaturase)
- PCDH7 (protocadherin 7)
- TMTC2 (transmembrane O-mannosyltransferase targeting cadherins 2)
- NPAS2 (neuronal PAS domain protein 2)
- TMSB10 (thymosin beta 10)
- CTTNBP2 (cortactin binding protein 2)
- DST (dystonin)
- CUX1 (cut like homeobox 1)
- CENPF (centromere protein F)
- MAML3 (mastermind like transcriptional coactivator 3)
- IGFBP3 (insulin like growth factor binding protein 3)
- PTPRD (protein tyrosine phosphatase receptor type D)
- TIMP3 (TIMP metallopeptidase inhibitor 3)
- RRBP1 (ribosome binding protein 1)
- ITPR1 (inositol 1,4,5-trisphosphate receptor type 1)
- AHNAK (AHNAK nucleoprotein)
- HLA-B (major histocompatibility complex, class I, B)
- MMP16 (matrix metallopeptidase 16)
- SCFD2 (sec1 family domain containing 2)
- CALD1 (caldesmon 1)
- CDK14 (cyclin dependent kinase 14)
- NAV1 (neuron navigator 1)
- LRMDA (leucine rich melanocyte differentiation associated)
- EXOC4 (exocyst complex component 4)
- HSP90AA1 (heat shock protein 90 alpha family class A member 1)
- COL19A1 (collagen type XIX alpha 1 chain)
- LINGO2 (leucine rich repeat and Ig domain containing 2)
- SOX5 (SRY-box transcription factor 5)
- NEGR1 (neuronal growth regulator 1)
- TANC2 (tetratricopeptide repeat, ankyrin repeat and coiled-coil containing 2)
- TBC1D22A (TBC1 domain family member 22A)
- HMGA2 (high mobility group AT-hook 2)
- MTHFD1L (methylenetetrahydrofolate dehydrogenase (NADP+ dependent) 1 like)
- ZBTB20 (zinc finger and BTB domain containing 20)
- RUNX1 (RUNX family transcription factor 1)
- KCNQ5 (potassium voltage-gated channel subfamily Q member 5)
- HMCN1 (hemicentin 1)
- PTK2 (protein tyrosine kinase 2)
- ZNF704 (zinc finger protein 704)
- PDIA4 (protein disulfide isomerase family A member 4)
- RAD51B (RAD51 paralog B)
- OXR1 (oxidation resistance 1)
- PRELID2 (PRELI domain containing 2)
- TAS2R14 (taste 2 receptor member 14)
- LSAMP (limbic system associated membrane protein)
- SEMA3A (semaphorin 3A)
- CPED1 (cadherin like and PC-esterase domain containing 1)
- LAMB1 (laminin subunit beta 1)
- CALU (calumenin)
- NPC1 (NPC intracellular cholesterol transporter 1)
- FBXL7 (F-box and leucine rich repeat protein 7)
- SNTB1 (syntrophin beta 1)
- CANX (calnexin)
- LMNA (lamin A/C)
- PLCB1 (phospholipase C beta 1)
- NRCAM (neuronal cell adhesion molecule)
- LRAT (lecithin retinol acyltransferase)
- RBMS3 (RNA binding motif single stranded interacting protein 3)
- SYNE2 (spectrin repeat containing nuclear envelope protein 2)
- FMNL2 (formin like 2)
- NUCKS1 (nuclear casein kinase and cyclin dependent kinase substrate 1)
- AGAP1 (ArfGAP with GTPase domain, ankyrin repeat and PH domain 1)
- PDE10A (phosphodiesterase 10A)
- KIRREL1 (kirre like nephrin family adhesion molecule 1)
- DCBLD2 (discoidin, CUB and LCCL domain containing 2)
- S100A6 (S100 calcium binding protein A6)
- PTMA (prothymosin alpha)
- IER3 (immediate early response 3)
- HILPDA (hypoxia inducible lipid droplet associated)
- PARVB (parvin beta)
- AKAP9 (A-kinase anchoring protein 9)
- PLIN2 (perilipin 2)
- PTCHD4 (patched domain containing 4)
- CALM1 (calmodulin 1)
- LARGE1 (LARGE xylosyl- and glucuronyltransferase 1)
- DYNC1H1 (dynein cytoplasmic 1 heavy chain 1)
- ZMYND8 (zinc finger MYND-type containing 8)
- BACE2 (beta-secretase 2)
- NAALADL2 (N-acetylated alpha-linked acidic dipeptidase like 2)

Gene set: Glycyrrhizic acid_C32
Glycyrrhizic acid perturbation in C32 cell line (Tahoe Therapeutics)
